Organism: Homo sapiens
Source: Harmonizome dataset Tahoe Therapeutics Tahoe 100M Perturbation Atlas
Set type: drug perturbation
Association: gene-drug perturbation associations by differential expression of gene following drug perturbation
Measurement: gene expression by RNA-seq

Increased expression (100):
LAMB3, ERRFI1, CALM2, ASPH, MBOAT2, HSP90B1, HSPA5, BZW1, HSPA8, OGA, HSP90AB1, MMP1, DSPP, GDA, DNTTIP1, TRIO, ABTB2, PJA2, CD44, AHNAK2, MAP4K4, DCBLD2, INTS6, YWHAB, KDM3A,
CAPRIN2, LAMC2, RAI14, SRRM2, LHFPL2, PPP1R15A, RPS7, ZC3H3, SMAD3, DST, FMNL2, SERINC1, PALM2AKAP2, ATP1B1, BAIAP2L1, NAP1L1, NPM1, UBE2E2, ANO6, RAPGEF2, LPP, FN1, BMP6, ASAP2, CHST11,
SAMD9, KDM7A, ABL2, PPP3R1, SH3KBP1, TBL1XR1, SMARCA5, ANKLE2, NRIP1, FGD6, FAM110C, MIB1, TARS1, PHF3, RAD50, YWHAE, ENO1, TEAD1, AHR, CAPN2, CSTB, CANX, DENR, SERINC5, PIP4K2A,
TCEA1, PAG1, ZRANB2, CDC42BPA, ARHGEF12, ARF1, FGFR1, EXT1, PRELID2, ENTPD7, CAB39, ARPP19, IMMT, RPL4, MYH9, RASSF8, CCDC68, RB1, ZFAND3, ITGA3, CEACAM1, ASAP1, ACIN1, FERMT1, ARHGAP29

Decreased expression (100):
TMSB10, ARPC1B, SMURF1, FTH1, GPRC5A, PABPC1, HMGA1, FLNB, RABGEF1, B2M, EZR, CD55, F3, MUC17, LY6E, LMTK2, DDX60L, YWHAZ, RPS21, POTEF, LMO7, ARF4, GAPDH, TXNIP, DHRS9,
DIAPH1, EGFR, UBA6, GREB1L, PITPNC1, HERC4, AKAP9, FAM3C, APLP2, VIM, RPL8, P4HA1, AKAP12, EGR1, PTMA, JUP, DOCK5, ANTXR2, ACTN4, RPS27, RIOK3, PTPRR, UBE2H, CD59, ESYT2,
OXSR1, TRRAP, FTL, PTPN12, FOSL1, PCBP2, GNAS, RAP1B, SLC2A1, WASF2, RABGAP1L, SMC3, MIDN, RPLP2, PDXDC1, TAOK3, RPL23, EPHA2, ADAM9, VCAN, MXD1, IFI6, RCOR1, PARD3, GUK1,
SEC31A, S100A11, ZSWIM6, S100A4, FBXO11, ITGB1, BIRC6, RPL34, MAML2, SH3BGRL3, RPS13, PFN1, PRRC2C, SKAP2, CLMP, SEM1, ZCCHC7, PPARD, P4HB, FOXO3, TPM4, EIF2AK2, TJP1, STK39, ANXA11

Gene list: Gallic acid (hydrate)_AsPC-1
Gallic acid (hydrate) perturbation in AsPC-1 cell line (Tahoe Therapeutics)
